CASP9
Homo sapiens, Harmonizome dataset CM4AI KOLF21J CRISPRi Gene Perturbation Atlas

caspase 9, apoptosis-related cysteine peptidase. This gene encodes a member of the cysteine-aspartic acid protease (caspase) family. Sequential activation of caspases plays a central role in the execution-phase of cell apoptosis. Caspases exist as inactive proenzymes which undergo proteolytic processing at conserved aspartic residues to produce two subunits, large and small, that dimerize to form the active enzyme. This protein can undergo autoproteolytic processing and activation by the apoptosome, a protein complex of cytochrome c and the apoptotic peptidase activating factor 1; this step is thought to be one of the earliest in the caspase activation cascade. This protein is thought to play a central role in apoptosis and to be a tumor suppressor. Alternative splicing results in multiple transcript variants. [provided by RefSeq, May 2013] (NCBI Entrez Gene Database, 842)

Set type: gene perturbation
Association: gene-gene perturbation associations by differential expression of gene A following perturbation of gene B
Measurement: gene expression by RNA-seq

Increased expression (253):
CDS2, CSF1R, ADAM29, CD28, GDF15, CFHR3, F11, EDDM3A, MS4A15, EMP1, FNDC7, CCL5, REN, UBL3, SLC26A4, SBSN, PRAP1, TMEM176B, SLC26A9, OR52N4, FAM240C, SLCO1C1, SLC6A2, TLE6, MAGEB17,
SLC6A4, VTCN1, TMEM271, AGT, MCHR2, IL37, MAFB, PDE7B, DSG3, ABCF2, SKOR1, PCDHGB3, SLC26A1, PROB1, CHRNA10, JUND, OR8A1, ADGRE1, KCNJ5, LILRB5, MYO1G, RPEL1, LVRN, EVPL, TMEM132C,
NR4A3, PMCH, DDX53, EIF1, S100A7, F9, FOLR3, SLC28A3, SIGLEC7, SCNN1G, PBOV1, SPRR1B, PRAMEF20, PAEP, BTBD16, LOC124906892, OTOR, SMPX, BDKRB1, MYPN, MYL10, SPATA22, LY6H, C15orf62, HTR3E,
GPX5, ROPN1B, PLG, LY6S, CFAP97D2, H4C15, SERTM2, STPG3, H2AC1, ODAPH, VXN, CFAP141, TINAG, LRRC72, DDX43, RAET1G, XPNPEP2, TMEM212, ENPP7, INHBB, TNFRSF13B, FGF21, SLC6A7, IL36G, HDC,
GGT5, SAA4, PCK1, TACR2, SLC9A3, OR2A12, DSG1, CHRD, TNFRSF14, SLC25A15, MAGEB18, TBC1D26, NXNL1, GPR12, RSPH10B2, SPANXC, CLRN2, PTGIR, NANOGNB, POU2AF1, SYN3, TCEA1, CH25H, MAPK11, TRIM29,
TCF21, GABRD, ESAM, PHOSPHO1, GNA15, ARHGAP20, PCDHGA4, COX7B2, PLA2G2D, CFI, PCDHAC1, IL20, MGP, WNT2, TTC24, SRD5A2, GPR149, SH2D1B, IBSP, LRRN3, APOH, SIAH3, COL6A5, FAM135B, TPPP3,
DLX2, LYZ, LY6G6C, AMER2, CACNG3, GLT6D1, IFITM10, ANXA1, AP4S1, TEX35, LY6G5C, AQP1, WFDC10A, NPAS4, AREG, CROCC2, CMPK2, SPDEF, OR9K2, ABRA, ACKR1, PRG2, MEIG1, TRIB1, MEF2B,
INHBE, ESYT2, SHMT2, PPM1D, CDCP2, THSD1, RAB33B, EAPP, UBXN1, BRD2, SORCS1, CNN2, RBM44, TMEM54, FOXO3, ABI2, RPL13A, NPAP1, UCP1, PIGA, ACBD7, ARAP3, TNFRSF10B, RPS15A, RNF215,
ZNF112, AKIP1, SLC25A10, CES4A, FNDC1, ABCA13, KAT6B, ZNF628, SLC7A11, TUBGCP6, SRCIN1, CREB5, ACOXL, TTC33, RPL12, BUB1B, DYNC2I1, SMC2, HSPA9, THRB, FTL, EFR3B, GTF3C5, PHF19, UGT3A1,
KLHL9, MDM4, RPS19, HJURP, SVIL, CRYGD, VPS50, RPN1, ZBBX, ZBTB20, YTHDC2, CSDE1, MECOM, YBX1, TIGD1, TMEM254, HSD17B14, POU3F1, KDM2B, FBXL5, MYB, IFRD1, JUN, ADO, RPL37,
PLEKHG6, ATP6V1G1, NIBAN1

Decreased expression (113):
NBPF8, WEE2, P2RY11, MYO1A, PRELP, R3HDML, DCAF4L1, WNT3A, NOD2, KRCC1, GJB5, LILRB3, GYS2, RIMBP2, KCNE2, GMNC, ADAT3, LRRC61, BMP3, GPR22, NAPSA, TNS1-AS1, ANKRD42-DT, RAG2, C2orf72,
CLDN14, PNLIPRP1, MLN, WNT16, IMPG2, OSTN, SAMD11, C3, C7orf57, PEX12, SLC22A14, SYCP1, HLF, IRX1, ART1, C20orf144, OR56A3, MSR1, P2RX1, ANKRD55, FCN3, SHISA8, TGM2, RIIAD1, SMPD1,
SGSH, CYP2D6, GPR68, AMDHD1, REEP1, FAABTP, CCDC175, RFESD, INA, IFT25, PRH1, USP24, PPM1J, FYRD1, RABEP1, SPESP1, EHD3, TRIM14, HSPA1L, ISYNA1, NUFIP2, THNSL2, ELF4, SLC35A2, HPRT1,
MBNL3, CELF5, FXYD5, OVOL3, TPM1, MLLT3, TFF3, G3BP1, DPF2, ELL2, PCDHGA8, ARHGAP28, SLC30A7, ZNF30, SLCO1A2, MYBPC1, AKT3, COBLL1, RCC1, UQCRQ, ICAM4, MCM4, SLC25A30, MYH2, PLA2G4C,
MAN2B1, CBR3, SKP2, CBLC, MOB1A, DZIP1L, L1CAM, KIAA1958, LDLRAD3, DDAH1, OPRL1, CDK20, LOC124904542
